# CRCGN017_MCF10A.TP53.M_24H:D05

Organism: Homo sapiens
Source: Harmonizome dataset Carcinogenome Chemical Perturbation Carcinogenicity Signatures
Set type: small molecule perturbation
Association: gene-small molecule perturbation associations by differential expression of gene following small molecule perturbation
Measurement: gene expression by L1000 assay

s26948 3.33 um perturbation at 24 h in MCF10A.TP53.M (Carcinogenome)

Increased expression (15):
E2F2, SPAG4, ADGRE5, KCTD5, RELB, CXCR4, AGR2, MCUR1, ADRB2, BZW2, DHRS2, EIF3H, S100A3, KRT33A, MRFAP1L1

Decreased expression (18):
- HMG20B (high mobility group 20B)
- ACOT9 (acyl-CoA thioesterase 9)
- NPDC1 (neural proliferation, differentiation and control 1)
- DNAJA3 (DnaJ heat shock protein family (Hsp40) member A3)
- HAT1 (histone acetyltransferase 1)
- PPP2R5E (protein phosphatase 2 regulatory subunit B'epsilon)
- NSDHL (NAD(P) dependent 3-beta-hydroxysteroid dehydrogenase NSDHL)
- COG2 (component of oligomeric golgi complex 2)
- MAP4K3 (mitogen-activated protein kinase kinase kinase kinase 3)
- LPGAT1 (lysophosphatidylglycerol acyltransferase 1)
- MGRN1 (mahogunin ring finger 1)
- THAP11 (THAP domain containing 11)
- MFSD12 (major facilitator superfamily domain containing 12)
- ZC3H7A (zinc finger CCCH-type containing 7A)
- LRCH3 (leucine rich repeats and calponin homology domain containing 3)
- GDF15 (growth differentiation factor 15)
- LOC127933115 (uncharacterized LOC127933115)
- APOO (apolipoprotein O)
